Organism: Homo sapiens
Source: Enrichr library LINCS L1000 Chem Pert
Set type: genes differentially expressed after treatment with a drug or compound
Resource: https://clue.io/

Up-regulated or higher (29):
- GINS3 (GINS complex subunit 3)
- PRG4 (proteoglycan 4)
- ATP6V1E1 (ATPase H+ transporting V1 subunit E1)
- COX7C (cytochrome c oxidase subunit 7C)
- ODR4 (odr-4 GPCR localization factor homolog)
- SIGLEC8 (sialic acid binding Ig like lectin 8)
- IL16 (interleukin 16)
- FOXM1 (forkhead box M1)
- PPP2R5B (protein phosphatase 2 regulatory subunit B'beta)
- AP1S1 (adaptor related protein complex 1 subunit sigma 1)
- SPICE1 (spindle and centriole associated protein 1)
- NRXN2 (neurexin 2)
- PSMA7 (proteasome 20S subunit alpha 7)
- AAGAB (alpha and gamma adaptin binding protein)
- BBS4 (Bardet-Biedl syndrome 4)
- TDRD3 (tudor domain containing 3)
- P4HA2 (prolyl 4-hydroxylase subunit alpha 2)
- ACTL7A (actin like 7A)
- ARF6 (ARF GTPase 6)
- ZSWIM8 (zinc finger SWIM-type containing 8)
- CDK1 (cyclin dependent kinase 1)
- CLCNKB (chloride voltage-gated channel Kb)
- NPRL3 (NPR3 like, GATOR1 complex subunit)
- CASKIN2 (CASK interacting protein 2)
- DSC3 (desmocollin 3)
- CCND2 (cyclin D2)
- CPA1 (carboxypeptidase A1)
- EDA (ectodysplasin A)
- ITGBL1 (integrin subunit beta like 1)

Down-regulated or lower (47):
- CHEK1 (checkpoint kinase 1)
- CAPN10 (calpain 10)
- PNLIPRP2 (pancreatic lipase related protein 2 (gene/pseudogene))
- DUSP4 (dual specificity phosphatase 4)
- IGFBP1 (insulin like growth factor binding protein 1)
- ACRV1 (acrosomal vesicle protein 1)
- ARID4B (AT-rich interaction domain 4B)
- FAM215A (family with sequence similarity 215 member A)
- RSRP1 (arginine and serine rich protein 1)
- ADD3 (adducin 3)
- HFE (homeostatic iron regulator)
- ATXN1 (ataxin 1)
- PGRMC1 (progesterone receptor membrane component 1)
- RBM15B (RNA binding motif protein 15B)
- ABCE1 (ATP binding cassette subfamily E member 1)
- DLGAP1 (DLG associated protein 1)
- NPBWR2 (neuropeptides B and W receptor 2)
- IMPDH1 (inosine monophosphate dehydrogenase 1)
- KBTBD2 (kelch repeat and BTB domain containing 2)
- HMGCS1 (3-hydroxy-3-methylglutaryl-CoA synthase 1)
- DLEC1 (DLEC1 cilia and flagella associated protein)
- DHRS2 (dehydrogenase/reductase 2)
- OXA1L (OXA1L mitochondrial inner membrane insertase)
- APMAP (adipocyte plasma membrane associated protein)
- CCPG1 (cell cycle progression 1)
- PIN1 (peptidylprolyl cis/trans isomerase, NIMA-interacting 1)
- MAPKAPK5 (MAPK activated protein kinase 5)
- LSM14A (LSM14A mRNA processing body assembly factor)
- BACE2 (beta-secretase 2)
- AMIGO2 (adhesion molecule with Ig like domain 2)
- ZNF586 (zinc finger protein 586)
- BRD3OS (BRD3 opposite strand)
- ALX3 (ALX homeobox 3)
- GTPBP4 (GTP binding protein 4)
- DYNC2LI1 (dynein cytoplasmic 2 light intermediate chain 1)
- PMP22 (peripheral myelin protein 22)
- ALMS1 (ALMS1 centrosome and basal body associated protein)
- NALF2 (NALCN channel auxiliary factor 2)
- CASP2 (caspase 2)
- CEACAM5 (CEA cell adhesion molecule 5)
- RARB (retinoic acid receptor beta)
- LSR (lipolysis stimulated lipoprotein receptor)
- COASY (Coenzyme A synthase)
- BRINP3 (BMP/retinoic acid inducible neural specific 3)
- HLA-DRA (major histocompatibility complex, class II, DR alpha)
- HMGCR (3-hydroxy-3-methylglutaryl-CoA reductase)
- RAB4A (RAB4A, member RAS oncogene family)

Gene list: CPC017 NPC 24H-wortmannin-10.0
